Gene set: SLC39A14
Organism: Homo sapiens
Source: Harmonizome dataset LINCS L1000 CMAP CRISPR Knockout Consensus Signatures
Set type: gene perturbation
Association: gene-gene associations by differential expression of gene A following perturbation of gene B
Measurement: gene expression by L1000 assay
solute carrier family 39 (zinc transporter), member 14. Zinc is an essential cofactor for hundreds of enzymes. It is involved in protein, nucleic acid, carbohydrate, and lipid metabolism, as well as in the control of gene transcription, growth, development, and differentiation. SLC39A14 belongs to a subfamily of proteins that show structural characteristics of zinc transporters (Taylor and Nicholson, 2003 [PubMed 12659941]).[supplied by OMIM, Mar 2008] (NCBI Entrez Gene Database, 23516)
Link: https://ncbi.nlm.nih.gov/gene/23516

Increased expression (250):
TNFSF10 GNAS MX1 IFIT1 TACSTD2 IFI44L IFI44 IFI6 HERC6 CDH3 CASP10 LCN2 OAS1 ISG15 PDZK1IP1 ANXA3 KRT7 IFI27 PRAME GPRC5A TFPI2 IFIT3 OAS2 CRYAB MX2
RSAD2 NFATC3 CDH6 IFI16 NIBAN1 TGM2 ANXA1 C5AR1 PDGFC CYP4B1 LPAR6 PLK2 HERC5 LBH VCAN LTF PROM1 KCNJ16 CDC42EP3 MMP7 TNFRSF12A OAS3 FLRT3 LY6E TUFT1
PNMA2 CYP1B1 LYPD1 SP110 PLBD1 S100A9 PNMA8A HSPA1A TCN1 FOLR1 ALOX5AP CEACAM6 TSPAN1 CX3CL1 SLC6A14 ITGA3 SMURF2 HDAC9 IPO13 TRIM22 CSRP2 CFB PCP4 SLPI GPX3
ZYX CFI SPOCK1 NCF2 XAF1 RNF144A HSPB8 PLAAT4 HSPA6 CXCL8 GADD45A RIGI S100A8 TRIP6 S100A11 DEFB1 SVIL USP18 LAMC2 BST2 UBE2L6 FRMD4B LAMP3 FOSL2 INAVA
RBPMS CDKN1A WWC1 SLC34A2 S100A12 CCNA2 IRF7 ADAMTS1 CHRDL1 STAT1 LGALS3BP KCNJ15 TMEM140 FCN1 FN1 FOSL1 PXDC1 ACSL1 MT1X ELK3 CTSH CYBB GLS PRSS8 ATF3
THBS2 PEG10 RIPK4 H1-2 SEMA3C OSBPL10 GALNT3 CAPG PTGER4 PARP12 APOL1 IFIH1 MAOA OPTN KCTD12 GMPR ZNF185 ADGRL2 ZBED2 IFIT5 IFIT2 ZFP36L1 CD55 SP100 HBEGF
FEZ1 CMAHP SPART PPP1R15A GALNT6 FLNA CXCL1 MEIS2 MGLL PLAUR PLCB1 AMOTL2 ITGAM PHLDA1 SELL KRT19 FBP1 ALOX5 STK38L PRUNE2 GGT1 ACTN1 ARPC1B H2BC5 CTPS1
SMS CEACAM1 SOBP CD14 FXYD5 RND3 NEBL BPI SCPEP1 RGS4 SLC19A2 IFI35 GDF15 HOMER1 RCBTB2 PLIN2 AKAP12 WFDC2 PICALM TIPARP FPR1 CLDN3 NEDD9 OASL IL2RG
DYNLL1 IFITM1 PARD3 AQP3 DDX60 SAMD9 BCAS3 ARHGAP29 DHRS9 LZTS3 JAG1 H2AC6 RBCK1 ETV5 CD74 MSRB2 IFRD1 RIPOR2 ACAA1 DIPK1A KRT18 POLR2D LMO3 PTHLH RRAS
XIC IER5 GRN BCL3 TRIM29 SIRPA LAMB1 FHL2 LIF ATP10A SFRP1 USP25 ARHGEF3 SAMHD1 EXOSC4 RTP4 NOX4 EPHA2 TLN1 HACD1 SAMD4A NAMPT MT1G AOC1 MET

Decreased expression (250):
GAPDH, MAP7, CA2, USP7, TFF3, NTS, CD40, MBD1, CLU, UGT2B17, COQ8A, HOXC6, ENPP2, TPD52, PCK1, MAP3K5, FOXF1, FRZB, VCAM1, AGPAT5, OLFM1, HSD11B1, COL1A2, UGT2B15, INSM1,
AKR1B10, ADAMDEC1, PCSK1, MMP12, SLC39A6, AKR7A2, LGALS4, SELENOP, PBK, TMEM14A, MSX1, KCNE4, TOX3, NEAT1, MRPS16, SPARCL1, CCL19, CLCA1, SLC26A2, PTCH1, SRSF1, IGFBP5, ETS2, NAT1, NR1H3,
SI, NPY1R, TFF1, PRDX2, SLC38A1, HMGN5, CGA, HSD17B2, ACAT2, SRSF6, ADIRF, RPS4Y1, HMGB3, RAPGEF5, CPS1, COL3A1, PTPRN2, DCK, RBBP4, MYB, TNFAIP6, PIR, EMP2, SPINK1, EFHD1,
IMPA2, SLC26A3, NR5A2, GJA1, ZNF721, ADH1C, NUSAP1, AKR7A3, SLC16A1, CHMP2A, ADAM28, VAMP1, CACNA1A, ARL6IP1, CYFIP1, MRPS28, SLC39A14, MMP3, GRIA2, RAB40B, TMSB15A, CYB5A, GLUL, LONP2, DSP,
GPR37, TPM2, SEPTIN10, PKP2, PDGFD, CHN1, HELLS, SLC35E2B, MARCKS, PCSK6, CRIP1, CD99, PAPSS1, PLA2G2A, THY1, SCGN, HDAC1, RPL29, RPS5, CHGB, TRPA1, LGR5, NR2F1, RUFY3, SLC25A14,
UGT2A3, SST, EIF2S3, HMGB1, CNOT7, CALCA, GNB1, PGAM1, STMN2, FGFR3, TMEM38B, E2F8, TXNL4A, MAPKAPK5-AS1, SCD, SNAP25, TBX3, IGFBP2, MREG, OIP5, MTCL1, CHST1, ATP8B1, IL7, GPM6A,
TSPAN5, PRR11, SYT1, TCF4, CYP26B1, ELP5, ITGB3BP, MEN1, FBXO5, MEP1A, UQCRC2, SFRP4, NME3, TARDBP, SPC25, DUT, BMP6, PAX5, MMP11, PPA2, RBM39, KRT20, RMND5A, SLC37A4, RCN2,
PRDX3, HEY1, FABP1, ZG16, AADAC, RPL11, ZBED1, ACSL5, ASPM, SLC7A11, ZNF160, HBS1L, MUC2, NPEPL1, AMDHD2, SPINK4, ENPP1, PMCH, ASF1A, POLE2, PIGN, NPR3, PNISR, CPT1A, SEPTIN11,
GHITM, CCNE2, MRPL18, RWDD3, ANKRD10, ACTA1, FUBP1, BCAS1, TCP1, PSMC3, ADRA2A, TXNIP, CFH, AP1AR, C17orf75, PRDX1, DSG1, ECI2, RPS16, PDGFRA, CXCL9, PSD3, PNN, ARHGAP32, GOLGA8A,
RBX1, GABARAPL2, NDUFB8, SDC2, MFHAS1, PRKAR2B, CALML4, LUM, CADM1, CREBZF, ANKRD40CL, CHEK2, RSRP1, DDC, TFDP1, S100P, HSBP1, RABL6, NEK2, MCF2L, TPH1, SLC16A6, MYH2, KRAS, NNMT
